Organism: Homo sapiens
Source: Enrichr library LINCS L1000 Chem Pert Consensus Sigs
Set type: genes differentially expressed after treatment with a drug or compound
Resource: https://maayanlab.cloud/sigcom-lincs/#/Download

Up-regulated or higher (248):
ABCA8, ABCB6, ABCC1, ABCC2, ABCC3, ABCG2, ABHD3, ABHD4, ACAA2, ACOT13, ADCY7, ADGRL4, AHSA1, AKR1B1, AKR1B10, AKR1C1, AKR1C2, AKR1C3, ALDH3A1, ALDH3A2, AMACR, ANPEP, APOL2, AQP3, ASXL2,
ATP6V1C1, ATP9A, BAG3, BCAS3, BCL2L13, BHMT2, BLVRB, BMP6, C1QA, C1QB, C1S, CA2, CACYBP, CBR1, CBR3, CCR1, CD163, CD58, CDK19, CDKN1A, CEACAM6, CES1, CHORDC1, CLCN3, CLEC2B,
CLU, COMT, COXFA4L2, CPT1A, CRISP3, CRYAB, CSF1R, CSTA, CTSA, CTSB, CTSL, CTSZ, CX3CR1, CYP1B1, CYP4F11, DCLK1, DENND1B, DHRS7, DIPK1A, DIXDC1, DKK1, DNAJA1, DNAJB1, DNAJB2, DNAJB4,
DSG3, DUSP3, EEIG1, EIF5, EPHX1, F13A1, FKBP4, FN1, FOXD1, FOXO4, FTH1, FTL, FZD10, G6PD, GABARAPL1, GABPB1, GALNT12, GAREM1, GBE1, GCLC, GCLM, GLA, GNG11, GNPDA1, GPER1,
GPI, GPR137B, GPX2, GSR, GSTA1, GSTO1, GULP1, GZMA, HBB, HBP1, HEY1, HMOX1, HOXB2, HOXB7, HSD17B11, HSP90AA1, HSPA1A, HSPA2, HSPA6, HSPA8, HSPB8, HSPD1, HSPE1, HSPH1, HTATIP2,
ID1, ID3, IDH1, IL10RA, IMPA2, ISG20, ITGBL1, JAG1, KCNJ2, KEAP1, KLHL21, KRT6A, KYNU, LHFPL2, LRP12, LY96, LYPD3, MAFB, MAPK1IP1L, MAST4, MDK, ME1, METTL9, MLLT11, MS4A6A,
MSRB1, MSX1, MXI1, NID1, NKX3-1, NMRK1, NOTCH3, NPC1, NQO1, NQO2, NRCAM, NUP50, NXT2, OPN3, OSGIN1, PCOLCE2, PERP, PGD, PHYH, PIR, PLBD1, PLEKHO1, PLEKHO2, PLIN2, PLPP3,
PMP22, POPDC3, PPP1R3C, PRDX1, PRKACB, PSAP, PSMD11, RAB29, RAP2B, RHOBTB1, RIT1, RPS27L, RXRA, S100A9, S100P, SCPEP1, SEL1L3, SERPINB5, SERPINH1, SLC16A4, SLC16A6, SLC36A1, SLC38A6, SLC48A1, SLC6A8,
SLC7A11, SLC7A7, SLC7A8, SLIT2, SMOX, SNX3, SOD1, SORBS2, SPR, SPRR3, SQSTM1, STAB1, STIP1, STX1A, STX3, SULT1A1, SULT1A2, SYNM, TALDO1, TARP, TBK1, TBX2, TDP2, TFPI, TKT,
TMEM140, TMEM14A, TMEM268, TNFRSF1A, TNFRSF1B, TNFSF10, TPP1, TRIM16, TSKU, TSPAN7, TXN, TXNRD1, UCHL1, UFC1, UFD1, UGDH, UNKL, VGLL4, WIF1, WNT5A, XYLT1, ZBED1, ZSCAN31

Down-regulated or lower (247):
ABAT, ABCE1, ACBD3, ADO, AGT, ALCAM, ALDH18A1, ANKRD28, ANOS1, ANXA3, ANXA6, APOLD1, AREG, ARF4, ARHGAP29, ARHGDIB, ARID5B, ARIH2, ARMCX2, ASCL1, ASRGL1, AURKA, BAG5, BANK1, BCLAF1,
BHLHE40, BIRC3, BOP1, BUB1, C3, CAD, CALD1, CCL2, CCL20, CCN1, CCN2, CCNA2, CCND2, CCNH, CCNL1, CDC20, CDKN1B, CEBPD, CHCHD7, CHERP, CHIT1, CIRBP, CLDN1, CLDN3, CNN3,
COL5A1, CRIP2, CST6, CTSH, CXADR, CXCL1, CXCL2, DDX18, DDX21, DEPTOR, DHCR24, DPH2, DPYSL3, E2F5, EGR1, EGR3, EHF, EIF5B, ELOVL5, EREG, ETS2, EXOSC7, F2RL1, F3, FAM107A,
FAM216A, FBL, FBXO5, FHL2, FILIP1L, FJX1, FLRT3, FOS, FOSB, FTSJ1, FUBP1, G0S2, GADD45B, GAS1, GBP1, GNL2, GNL3, GRAMD2B, GREB1, GSDME, GSTM3, GTPBP4, HES1, HNRNPA3, HSD11B1,
HSD17B8, IFITM1, IFITM2, IFITM3, IFT57, IL1A, IL1RAP, IL6ST, IMPDH2, IPO5, IRS1, ITGA3, KLF6, KLF9, KLK11, KPNA2, KRT10, KRT23, KRT7, KYAT3, LAMP5, LDHB, LDLR, LIMA1, LIPG,
LMO3, LRIG1, LRRC59, MAD2L1, MAK16, MARCKS, MCL1, MCM4, MT1E, MUC16, MYBL1, MYH10, NAA15, NDN, NFKBIA, NLE1, NME7, NNMT, NOC3L, NOLC1, NOP16, NPM3, NPY, NT5E, NXN,
NXT1, OXTR, PABPC4, PAK1IP1, PBK, PDE9A, PDSS1, PEG10, PEG3, PER1, PER2, PID1, PKP2, PLAT, PLK1, PNMA2, POLR1C, PPIH, PPRC1, PRMT1, PSAT1, PTGDS, PTGS2, PTTG1, PUM3,
PXDC1, PXDN, RAB11FIP1, RBM3, RELB, RFC3, RIOX2, RNF138, RPL10, RPL36, RRP1B, RRS1, SAMD4A, SCEL, SCGB2A2, SCUBE2, SDC4, SEMA3A, SEMA3B, SERPINA3, SERPINA5, SERPINB7, SFRP1, SGCE, SIK1,
SLC25A32, SLC38A1, SLC43A3, SMAD3, SPARC, SPON1, SRM, SRP72, SSR3, ST6GALNAC5, SUB1, TACSTD2, TAF1D, TCL1A, TFF1, TFF3, THBS1, THBS2, THY1, TIMM13, TIMM9, TIPARP, TKTL1, TMEM231, TNC,
TNFAIP3, TNIK, TOP2A, TSC22D3, TUFT1, TXNIP, TYRP1, UBE2G2, UBE2N, UCP2, USP1, VIM, VRK1, WASF1, WDR3, WDR43, WEE1, YIF1A, ZBED2, ZBTB18, ZFP36L2, ZNF451

Set: 7B-Cis
